Rimonabant (Hydrochloride)_NCI-H1573
Homo sapiens, Harmonizome dataset Tahoe Therapeutics Tahoe 100M Perturbation Atlas

Rimonabant (Hydrochloride) perturbation in NCI-H1573 cell line (Tahoe Therapeutics)

Set type: drug perturbation
Association: gene-drug perturbation associations by differential expression of gene following drug perturbation
Measurement: gene expression by RNA-seq

Increased expression (100):
- ANKRD10 (ankyrin repeat domain 10)
- TOP1 (DNA topoisomerase I)
- SEMA4B (semaphorin 4B)
- PTMA (prothymosin alpha)
- RNF145 (ring finger protein 145)
- FAM13A (family with sequence similarity 13 member A)
- NAMPT (nicotinamide phosphoribosyltransferase)
- OGA (O-GlcNAcase)
- GRAMD1B (GRAM domain containing 1B)
- PDE4D (phosphodiesterase 4D)
- LAMB3 (laminin subunit beta 3)
- PTPRM (protein tyrosine phosphatase receptor type M)
- ARRDC3 (arrestin domain containing 3)
- SMAD3 (SMAD family member 3)
- FHIP1A (FHF complex subunit HOOK interacting protein 1A)
- PGK1 (phosphoglycerate kinase 1)
- UVRAG (UV radiation resistance associated)
- HNRNPU (heterogeneous nuclear ribonucleoprotein U)
- ADAM17 (ADAM metallopeptidase domain 17)
- HELZ (helicase with zinc finger)
- RPL4 (ribosomal protein L4)
- ATP13A3 (ATPase 13A3)
- RBPJ (recombination signal binding protein for immunoglobulin kappa J region)
- WDR45B (WD repeat domain 45B)
- ROBO1 (roundabout guidance receptor 1)
- TPT1 (tumor protein, translationally-controlled 1)
- FNDC3B (fibronectin type III domain containing 3B)
- PUM2 (pumilio RNA binding family member 2)
- RICTOR (RPTOR independent companion of MTOR complex 2)
- MYH9 (myosin heavy chain 9)
- NPAS2 (neuronal PAS domain protein 2)
- SDC4 (syndecan 4)
- KCNMA1 (potassium calcium-activated channel subfamily M alpha 1)
- USP9X (ubiquitin specific peptidase 9 X-linked)
- CYP24A1 (cytochrome P450 family 24 subfamily A member 1)
- ARL8B (ARF like GTPase 8B)
- PDE8A (phosphodiesterase 8A)
- CEMIP (cell migration inducing hyaluronidase 1)
- AP1S3 (adaptor related protein complex 1 subunit sigma 3)
- PTPRJ (protein tyrosine phosphatase receptor type J)
- KANSL1 (KAT8 regulatory NSL complex subunit 1)
- ABTB2 (ankyrin repeat and BTB domain containing 2)
- SMURF1 (SMAD specific E3 ubiquitin protein ligase 1)
- ARGLU1 (arginine and glutamate rich 1)
- GSK3B (glycogen synthase kinase 3 beta)
- SEC61G (SEC61 translocon subunit gamma)
- TMEM165 (transmembrane protein 165)
- NGLY1 (N-glycanase 1)
- PLEC (plectin)
- KDM6A (lysine demethylase 6A)
- NCKAP1 (NCK associated protein 1)
- PPP2R2A (protein phosphatase 2 regulatory subunit Balpha)
- CD163L1 (CD163 molecule like 1)
- RPS3 (ribosomal protein S3)
- SLMAP (sarcolemma associated protein)
- NDUFV2 (NADH:ubiquinone oxidoreductase core subunit V2)
- DYRK1A (dual specificity tyrosine phosphorylation regulated kinase 1A)
- CAMTA1 (calmodulin binding transcription activator 1)
- ATP2B1 (ATPase plasma membrane Ca2+ transporting 1)
- AHNAK (AHNAK nucleoprotein)
- WAC (WW domain containing adaptor with coiled-coil)
- BHLHE40 (basic helix-loop-helix family member e40)
- ZFC3H1 (zinc finger C3H1-type containing)
- PCBP2 (poly(rC) binding protein 2)
- RPS12 (ribosomal protein S12)
- MAP3K4 (mitogen-activated protein kinase kinase kinase 4)
- KCMF1 (potassium channel modulatory factor 1)
- RPL37A (ribosomal protein L37a)
- USP3 (ubiquitin specific peptidase 3)
- ATG14 (autophagy related 14)
- RPS6KA3 (ribosomal protein S6 kinase A3)
- IFNGR2 (interferon gamma receptor 2)
- VOPP1 (VOPP1 WW domain binding protein)
- UBA6 (ubiquitin like modifier activating enzyme 6)
- UBE2D3 (ubiquitin conjugating enzyme E2 D3)
- UBE2O (ubiquitin conjugating enzyme E2 O)
- NUP58 (nucleoporin 58)
- HNRNPA3 (heterogeneous nuclear ribonucleoprotein A3)
- DHX15 (DEAH-box helicase 15)
- NDE1 (nudE neurodevelopment protein 1)
- RPS4X (ribosomal protein S4 X-linked)
- HSP90AB1 (heat shock protein 90 alpha family class B member 1)
- MYL6 (myosin light chain 6)
- GLS2 (glutaminase 2)
- RUNX1 (RUNX family transcription factor 1)
- TFG (trafficking from ER to golgi regulator)
- WTAP (WT1 associated protein)
- RNF24 (ring finger protein 24)
- TBC1D8 (TBC1 domain family member 8)
- GNPDA1 (glucosamine-6-phosphate deaminase 1)
- PPTC7 (protein phosphatase targeting COQ7)
- CASC3 (CASC3 exon junction complex subunit)
- RNMT (RNA guanine-7 methyltransferase)
- NPTN (neuroplastin)
- TENT2 (terminal nucleotidyltransferase 2)
- TPD52 (tumor protein D52)
- RPS8 (ribosomal protein S8)
- RAB27B (RAB27B, member RAS oncogene family)
- SQSTM1 (sequestosome 1)
- BCAR3 (BCAR3 adaptor protein, NSP family member)

Decreased expression (100):
GAPDH, ERO1A, EGFR, NDRG1, TXNRD1, PHLDA1, EGR1, FTH1, CD55, ERRFI1, GOLGB1, SEMA3C, CAV1, ARIH1, PKM, LOC112694756, GPRC5A, PDIA3, PATJ, HSP90B1, TMTC2, CEACAM6, BLZF1, CEACAM5, CXCL8,
JMJD1C, CES1, LRBA, TES, CAV2, NABP1, RALGAPA2, YWHAZ, GBE1, DNAJC3, ANKHD1, AKAP9, HDLBP, IGFBP3, ZBTB20, P4HA1, MYO1E, EFNA5, OSMR, CALM1, MCL1, CANX, RPS2, EIF4G3, SLTM,
AGR2, FOXP1, GOLGA4, ARCN1, MACC1, CST3, MAML3, CCND1, MORF4L2, STAT1, MGAT4C, MAP1LC3B, LAMC2, HMGA1, USP53, SLC38A2, ABL2, FZR1, LPP, CCNK, STC1, AGAP1, P4HB, RABGEF1, TMSB10,
BRD2, NBEAL1, SLC16A3, CEP350, EXT1, PACS1, EIF2AK2, LRP12, SEC24D, INTS6, EMP1, RIN2, MYO9A, NSUN6, SRGAP1, HM13, BPTF, SYAP1, VMP1, ACAP2, RAPGEF2, UGGT2, CBL, ASH1L, MT2A
